Gene list: CPC004 HCC515 6H-proscillaridin a-10.0
Species: Homo sapiens
Database: Enrichr library LINCS L1000 Chem Pert
Set type: genes differentially expressed after treatment with a drug or compound
Resource: https://clue.io/

Up-regulated or higher (69):
KLRC3 NPM3 CEP104 AP2S1 ITM2B ANKRD17 PKP3 NTRK2 CACNG4 GAPVD1 DEXI HIGD1B H2BC4 CCDC59 ATP2B2 APOC4 CCR9 GAP43 C11orf71 FBXL12 ECH1 FBXO9 CCL25 AMDHD2 BLK
CD44 PTPN6 CHML CHD8 NRG1 CACNG5 LAP3 ATP2B1 GMFB GATA3 ARL6IP1 SMYD3 MYLK CCND2 PSMA7 NPM1 POU5F1P4 PRCP MARCHF6 RAD50 RMC1 TNFRSF25 TAF1A FRY CLIP1
AKTIP EDA IL27RA NUSAP1 ASGR2 FBXW10B KIF5C PNP RPL39 KIFBP UTP14A KIF18B ITGA4 ABHD18 HOMER2 NPHP4 HSPG2 PPP2R5B PTPRF

Down-regulated or lower (64):
- BNC2 (basonuclin zinc finger protein 2)
- HSPH1 (heat shock protein family H (Hsp110) member 1)
- EML3 (EMAP like 3)
- TIAM1 (TIAM Rac1 associated GEF 1)
- FAT2 (FAT atypical cadherin 2)
- CHD3 (chromodomain helicase DNA binding protein 3)
- ALDH9A1 (aldehyde dehydrogenase 9 family member A1)
- CLEC2B (C-type lectin domain family 2 member B)
- BICD2 (BICD cargo adaptor 2)
- GNL3L (G protein nucleolar 3 like)
- ADAMTS2 (ADAM metallopeptidase with thrombospondin type 1 motif 2)
- TP53BP1 (tumor protein p53 binding protein 1)
- CRTAP (cartilage associated protein)
- COX5A (cytochrome c oxidase subunit 5A)
- SKIC2 (SKI2 subunit of superkiller complex)
- CAPRIN1 (cell cycle associated protein 1)
- KIF22 (kinesin family member 22)
- HTR3A (5-hydroxytryptamine receptor 3A)
- MAN2B1 (mannosidase alpha class 2B member 1)
- SEC63 (SEC63 protein translocation regulator)
- GJB3 (gap junction protein beta 3)
- COG7 (component of oligomeric golgi complex 7)
- ARPC2 (actin related protein 2/3 complex subunit 2)
- KDM3A (lysine demethylase 3A)
- LPGAT1 (lysophosphatidylglycerol acyltransferase 1)
- ASGR1 (asialoglycoprotein receptor 1)
- ARID5B (AT-rich interaction domain 5B)
- KEAP1 (kelch like ECH associated protein 1)
- SINHCAF (SIN3-HDAC complex associated factor)
- ZNF787 (zinc finger protein 787)
- KPLCE (KPRP N-terminal and LCE C-terminal like protein)
- CD84 (CD84 molecule)
- ZNHIT2 (zinc finger HIT-type containing 2)
- ZNHIT6 (zinc finger HIT-type containing 6)
- MTCL1 (microtubule crosslinking factor 1)
- ALDOA (aldolase, fructose-bisphosphate A)
- IL6ST (interleukin 6 cytokine family signal transducer)
- B3GALT1 (beta-1,3-galactosyltransferase 1)
- MELK (maternal embryonic leucine zipper kinase)
- CLEC1B (C-type lectin domain family 1 member B)
- HFE (homeostatic iron regulator)
- DHRS2 (dehydrogenase/reductase 2)
- ANKRA2 (ankyrin repeat family A member 2)
- EHD1 (EH domain containing 1)
- CENPC (centromere protein C)
- ASMT (acetylserotonin O-methyltransferase)
- MCTP1 (multiple C2 and transmembrane domain containing 1)
- SLC19A4P (solute carrier family 19 member 4, pseudogene)
- BLMH (bleomycin hydrolase)
- CNOT4 (CCR4-NOT transcription complex subunit 4)
- ACSL1 (acyl-CoA synthetase long chain family member 1)
- ZNHIT3 (zinc finger HIT-type containing 3)
- RAI14 (retinoic acid induced 14)
- TANC2 (tetratricopeptide repeat, ankyrin repeat and coiled-coil containing 2)
- MOG (myelin oligodendrocyte glycoprotein)
- ZNF783 (zinc finger protein 783)
- TUBB6 (tubulin beta 6 class V)
- P2RY13 (purinergic receptor P2Y13)
- DSP (desmoplakin)
- DOCK6 (dedicator of cytokinesis 6)
- KLHL22 (kelch like family member 22)
- LYRM1 (LYR motif containing 1)
- ZNF79 (zinc finger protein 79)
- TALDO1 (transaldolase 1)
